Organism: Homo sapiens
Source: Enrichr library LINCS L1000 Chem Pert
Set type: genes differentially expressed after treatment with a drug or compound
Resource: https://clue.io/

Up-regulated or higher (113):
AAK1, ACO2, ADH5, ALDH9A1, ALDOA, AMDHD2, AMPD1, AMT, AMZ2, ANKRD12, APEH, APOE, AQP1, ARG2, ARL4C, ART3, ATP11B, ATP2B4, ATXN7L1, AURKA, B3GALT1, BSPRY, C11ORF48, C6orf62, CALM3,
CASKIN2, CASP6, CCDC22, CCND3, CD81, CD84, CDHR1, CENPC, CENPN, CLEC1B, CLN3, CLTB, COL1A1, COQ8A, CREM, CRYGC, CSHL1, CTBP1, DHRS2, DICER1, DKK3, DNAH9, DPYSL3, DSG2, EDEM3,
EIF6, ELAC2, ELAVL1, ELOVL2, EML3, EP300, ERGIC3, ERLIN1, ESR1, FAM120A, FBXL12, FN1, GAS2, GEMIN4, GHITM, GPR37, HADHA, HCFC2, HCG4B, HEMK1, HHEX, HNF4G, HNRNPH2, HSP90B1, HSPH1,
IGHM, INSL6, ITGB3, KANSL2, KCNK1, LOXL1, LRPAP1, MELK, MYLK, NREP, NUDT7, ODR4, P4HA2, PHGDH, PKP3, PSMC6, PTK2B, RASGRP2, RBFOX1, RBM15B, SH3BP5, SLC22A1, SLC37A4, SORBS3, SPACA9,
STX1A, SYK, SYNGR3, TLCD3A, TMEM97, TRAPPC3, TRIM13, UBE2C, UBQLN2, UTP25, ZNF586, ZNF862, ZNF91

Down-regulated or lower (45):
- ABCE1 (ATP binding cassette subfamily E member 1)
- ADAMTS8 (ADAM metallopeptidase with thrombospondin type 1 motif 8)
- AFF1 (ALF transcription elongation factor 1)
- ALOX5AP (arachidonate 5-lipoxygenase activating protein)
- ARID5B (AT-rich interaction domain 5B)
- ATF5 (activating transcription factor 5)
- ATOSB (atos homolog B)
- ATP9A (ATPase phospholipid transporting 9A)
- ATXN10 (ataxin 10)
- BAHCC1 (BAH domain and coiled-coil containing 1)
- BBS10 (Bardet-Biedl syndrome 10)
- BLTP2 (bridge-like lipid transfer protein family member 2)
- BMP3 (bone morphogenetic protein 3)
- BNIP3 (BCL2 interacting protein 3)
- CHRNG (cholinergic receptor nicotinic gamma subunit)
- CREB3L1 (cAMP responsive element binding protein 3 like 1)
- CTNNA1 (catenin alpha 1)
- DLEC1 (DLEC1 cilia and flagella associated protein)
- DOCK6 (dedicator of cytokinesis 6)
- EBP (EBP cholestenol delta-isomerase)
- GALNT10 (polypeptide N-acetylgalactosaminyltransferase 10)
- GCLC (glutamate-cysteine ligase catalytic subunit)
- GNAS (GNAS complex locus)
- GNB1L (G protein subunit beta 1 like)
- IGHM (immunoglobulin heavy constant mu)
- IL13RA1 (interleukin 13 receptor subunit alpha 1)
- LSM14A (LSM14A mRNA processing body assembly factor)
- MARS1 (methionyl-tRNA synthetase 1)
- MFSD1 (major facilitator superfamily domain containing 1)
- NALF2 (NALCN channel auxiliary factor 2)
- NOS2 (nitric oxide synthase 2)
- NOTCH2 (notch receptor 2)
- NPRL3 (NPR3 like, GATOR1 complex subunit)
- NR4A3 (nuclear receptor subfamily 4 group A member 3)
- NRF1 (nuclear respiratory factor 1)
- NRSN2 (neurensin 2)
- NRTN (neurturin)
- SHTN1 (shootin 1)
- SOS2 (SOS Ras/Rho guanine nucleotide exchange factor 2)
- TM4SF1 (transmembrane 4 L six family member 1)
- TPD52L2 (TPD52 like 2)
- ZRSR2 (zinc finger CCCH-type, RNA binding motif and serine/arginine rich 2)
- ZSCAN16 (zinc finger and SCAN domain containing 16)
- ZYX (zyxin)
- ZZEF1 (zinc finger ZZ-type and EF-hand domain containing 1)

Gene set: CPC018 HEPG2 6H-nsc 632839 hydrochloride-10.0
